# PTTG2

Organism: Homo sapiens
Source: CM4AI KOLF21J CRISPRi Gene Perturbation Atlas, Harmonizome

Up-regulated genes (235):
CHCHD1, TRIM63, MLKL, NBPF8, BRS3, GBA3, NPFF, SLC46A2, SCARA5, LCT, BTAF1, FAM43B, SLC28A2, CYP2J2, BFSP1, TNFSF14, TAS2R41, ADAM21, TBC1D30, TTC22, MSX2, ANKRD30B, GPR22, PLA2G4E, PI16,
TEX14, EXOC2, HELT, QSER1, GAB2, SERPINE3, SUN3, SCNN1B, UTS2B, TEKTL1, CX3CR1, DLL4, VWA3B, HIPK1, TSHZ1, CDK20, RBBP8NL, FADS6, FBXO33, HLA-DOB, CLPX, FAM153A, PNMA6F, OR10A2, LTBP2,
LRRC31, PDCD1, SCRT1, OR52H1, PKHD1L1, RHEX, APOC4, SH3BP1, DBF4B, MAP7, FOXC1, CCN3, MZB1, FAIM, CD80, SLC22A11, ANKRD33, ADGRB1, CNKSR2, OLAH, GOLGA6L7, SLC8A3, H1-6, SSTR1, MMP21,
TMEM38B, IPO11, SIRT1, OAZ3, ANKRD62, SPINK4, MAB21L3, CLCN1, PPP1R13L, LGALS2, MAB21L2, PINK1, KIF12, TCAIM, CFAP299, ABCA9, RASSF6, CATSPERH, EPHA3, HSFX4, VIT, CLRN2, RASA4B, PPP4R4, SRGAP2,
IL31RA, TMEM184A, PMCH, DDX47, ARHGAP20, NARS1, GOLGA7B, FNDC9, TMEM176B, UNC93A, ATP5MGL, ECM1, PEDS1, ADD2, BCL2L15, TRIM17, DHX37, TGM6, CYLC1, TMEM179, PRELP, MATCAP2, EPHA4, DNAAF5, CYP2E1,
LGALS12, MOGAT3, FBXO34, CCDC183, TMEM215, FOXC2, IRX1, C10orf105, GRIA2, PTH1R, C2orf78, TMSB15C, NTN1, ASB17, BOLA1, ASB12, F2RL2, GYS2, DCST1, MFSD6L, AQP6, TWIST1, PAGE4, DDTL, CCDC134,
MS4A5, ITIH6, CCL22, BTNL9, RSPH10B, NLRP4, ARRDC1, AGR2, ERVW-1, OVOL2, FAH, RNF43, SLC36A2, EVC2, ZAR1L, UGT1A8, GPR75, IL16, ZNF598, MFAP4, HEATR6, CFP, HPR, CCR8, PARP6,
RAET1E, ASAH2, ANKRD44, IFI27L1, SLC2A2, TBC1D1, SLC6A12, DCLK3, RHOQ, SPATA9, EFCAB12, SLC9C2, MS4A4A, HHIPL2, NLRP1, MDFIC2, GABRD, ZFYVE19, CACNA2D4, CTF1, ATP2B3, RSL24D1, DUSP28, PSKH2, SLC15A5,
CCR3, OXER1, LRRD1, SLC10A3, IGSF10, NPY2R, TEX52, COX7A1, DSG1, LGALS14, GTF2H3, COL6A3, GASK1B, HIRA, PPBP, NT5E, CACNG2, CHRND, GFRAL, RAMP3, RAB27B, LRRC61, NXPE2, KCNJ2, COG8,
CARM1, IL11, TEX12, RHBDL3, OSGIN1, SIX6, SYCP2, MCM5, PPP1R3A, TOP3A
